CPC016 HT29 6H-n-(4-bromobenzyl)-5-methoxytryptamine-10.0
Homo sapiens, Enrichr library LINCS L1000 Chem Pert

Set type: genes differentially expressed after treatment with a drug or compound
Resource: https://clue.io/

Up-regulated or higher (9):
- ZNF821 (zinc finger protein 821)
- ABL1 (ABL proto-oncogene 1, non-receptor tyrosine kinase)
- BATF (basic leucine zipper ATF-like transcription factor)
- DOCK2 (dedicator of cytokinesis 2)
- CACYBP (calcyclin binding protein)
- DSG2 (desmoglein 2)
- NAXD (NAD(P)HX dehydratase)
- BIN3-IT1 (BIN3 intronic transcript 1)
- DPF2 (double PHD fingers 2)

Down-regulated or lower (8):
- ZXDC (ZXD family zinc finger C)
- ASMT (acetylserotonin O-methyltransferase)
- ZXDB (zinc finger X-linked duplicated B)
- PLSCR1 (phospholipid scramblase 1)
- PTMA (prothymosin alpha)
- ITIH4 (inter-alpha-trypsin inhibitor heavy chain 4)
- ELK4 (ETS transcription factor ELK4)
- DSP (desmoplakin)
